CPC001 HA1E 6H-olvanil-10.0
Homo sapiens, Enrichr library LINCS L1000 Chem Pert

Set type: genes differentially expressed after treatment with a drug or compound
Resource: https://clue.io/

Up-regulated or higher (77):
AP3S2, C5, ADH5, KLHL35, NRF1, ADRB3, ZNF862, ZNF821, ECPAS, ITCH, YRDC, EIF5A, ZSCAN16, ZNRF4, ARIH1, FGFR2, ZNF839, NRIP3, DNASE1L2, ATP2B1, ZYX, ZNHIT1, KCND3, HUNK, CBLL1,
ZNF83, GRN, NFKBIE, ZSCAN12, SPEN, AAK1, GORASP2, DNAI2, ZP2, USP15, DDX28, IGHM, CCND2, ZNHIT2, ZRSR2, APOE, DUSP7, FBLN2, RHOV, BHMT2, MARS1, HNRNPH2, FOXI1, ELOC, CEP76,
PPP1R14B, ZNF93, ANGPT2, ATP6V0A1, ZNF84, RPA1, DYRK2, IVD, WASHC3, RRAGA, ANXA2P1, MOCS2, CDK10, CRYGC, SPINK2, HUS1, BRD3OS, PRPF18, TANC2, PDE4DIP, APOOL, ZPBP, ZNF10, TRIM13, TG,
POLR1HASP, IPO9

Down-regulated or lower (22):
CEP85, TMEM109, SLC19A4P, DNASE2, FEN1, HSD17B12, CALCRL, ATXN7L1, FRZB, ALPK3, CYP2A7, RFC5, AICDA, CDC42BPA, ABCG1, ARL4C, RFC2, KXD1, AKR1C1, BCLAF1, AMDHD2, C3
